CB-59-ZX97_1uM
Homo sapiens, Harmonizome dataset NIBR DRUG-seq U2OS MoA Box Gene Expression Profiles

Dose=1uM (Novartis)

Set type: drug perturbation
Association: gene-drug perturbation associations by differential expression of gene following drug perturbation
Measurement: gene expression by RNA-seq

Increased expression (16):
LSM7 KRT18 RHOG EIF5AL1 POLD2 MVP PSMD3 SELENOM GAPDH DDX39A LGALS1 YDJC TRAF1 NDUFS4 SNRPB CSNK2B

Decreased expression (9):
- TMEM45A (transmembrane protein 45A)
- ID1 (inhibitor of DNA binding 1)
- S100A10 (S100 calcium binding protein A10)
- RPL11 (ribosomal protein L11)
- HSPA1A (heat shock protein family A (Hsp70) member 1A)
- LRRC37B (leucine rich repeat containing 37B)
- PCLO (piccolo presynaptic cytomatrix protein)
- NFKBIA (NFKB inhibitor alpha)
- SFTPA2 (surfactant protein A2)
